Gene list: LJP006 HS578T 24H-PF-562271-10
Species: Homo sapiens
Database: Enrichr library LINCS L1000 Chem Pert
Set type: genes differentially expressed after treatment with a drug or compound
Resource: https://clue.io/

Up-regulated or higher (126):
- AAMDC (adipogenesis associated Mth938 domain containing)
- ABCB1 (ATP binding cassette subfamily B member 1)
- ABCG1 (ATP binding cassette subfamily G member 1)
- ACKR1 (atypical chemokine receptor 1 (Duffy blood group))
- ADH1B (alcohol dehydrogenase 1B (class I), beta polypeptide)
- ADIRF (adipogenesis regulatory factor)
- AIF1 (allograft inflammatory factor 1)
- ALDH5A1 (aldehyde dehydrogenase 5 family member A1)
- ALDH6A1 (aldehyde dehydrogenase 6 family member A1)
- AMFR (autocrine motility factor receptor)
- AOC1 (amine oxidase copper containing 1)
- AQP1 (aquaporin 1 (Colton blood group))
- ASPN (asporin)
- ATF3 (activating transcription factor 3)
- BLNK (B cell linker)
- C1R (complement C1r)
- C3 (complement C3)
- C7 (complement C7)
- CARMIL1 (capping protein regulator and myosin 1 linker 1)
- CCL20 (C-C motif chemokine ligand 20)
- CD3D (CD3 delta subunit of T-cell receptor complex)
- CD8A (CD8 subunit alpha)
- CD9 (CD9 molecule)
- CDKN1C (cyclin dependent kinase inhibitor 1C)
- CFD (complement factor D)
- CLEC10A (C-type lectin domain containing 10A)
- CLIC2 (CLIC family member 2)
- COBLL1 (cordon-bleu WH2 repeat protein like 1)
- COL4A5 (collagen type IV alpha 5 chain)
- CPE (carboxypeptidase E)
- CPVL (carboxypeptidase vitellogenic like)
- CREB1 (cAMP responsive element binding protein 1)
- CSF1R (colony stimulating factor 1 receptor)
- CXADR (CXADR cell adhesion molecule)
- CXCL13 (C-X-C motif chemokine ligand 13)
- CXCL8 (C-X-C motif chemokine ligand 8)
- DEPTOR (DEP domain containing MTOR interacting protein)
- DUSP4 (dual specificity phosphatase 4)
- EGR1 (early growth response 1)
- EPHX1 (epoxide hydrolase 1)
- ERBB4 (erb-b2 receptor tyrosine kinase 4)
- ESR1 (estrogen receptor 1)
- EXPH5 (exophilin 5)
- F11R (F11 receptor)
- F13A1 (coagulation factor XIII A chain)
- F2RL1 (F2R like trypsin receptor 1)
- FABP4 (fatty acid binding protein 4)
- FAM131A (family with sequence similarity 131 member A)
- FAM149A (family with sequence similarity 149 member A)
- FBLN1 (fibulin 1)
- FCGR3B (Fc gamma receptor IIIb)
- FGFR3 (fibroblast growth factor receptor 3)
- FGL2 (fibrinogen like 2)
- FHL1 (four and a half LIM domains 1)
- FRY (FRY microtubule binding protein)
- FYB1 (FYN binding protein 1)
- FZD5 (frizzled class receptor 5)
- GAB2 (GRB2 associated binding protein 2)
- GAS6 (growth arrest specific 6)
- GNAI1 (G protein subunit alpha i1)
- GPC4 (glypican 4)
- GPM6A (glycoprotein M6A)
- GPNMB (glycoprotein nmb)
- GPX3 (glutathione peroxidase 3)
- GRB14 (growth factor receptor bound protein 14)
- GUCY1A1 (guanylate cyclase 1 soluble subunit alpha 1)
- GUK1 (guanylate kinase 1)
- GULP1 (GULP PTB domain containing engulfment adaptor 1)
- HGF (hepatocyte growth factor)
- HLA-DPA1 (major histocompatibility complex, class II, DP alpha 1)
- HLA-DQA1 (major histocompatibility complex, class II, DQ alpha 1)
- HLA-DQB1 (major histocompatibility complex, class II, DQ beta 1)
- HP (haptoglobin)
- IDO1 (indoleamine 2,3-dioxygenase 1)
- IDS (iduronate 2-sulfatase)
- IL18 (interleukin 18)
- IL7R (interleukin 7 receptor)
- ITM2C (integral membrane protein 2C)
- LAMP3 (lysosome associated membrane protein 3)
- MAGEA3 (MAGE family member A3)
- MAOA (monoamine oxidase A)
- MAOB (monoamine oxidase B)
- MCOLN1 (mucolipin TRP cation channel 1)
- MFAP5 (microfibril associated protein 5)
- MXRA7 (matrix remodeling associated 7)
- MYCN (MYCN proto-oncogene, bHLH transcription factor)
- NMU (neuromedin U)
- NOS3 (nitric oxide synthase 3)
- NR4A2 (nuclear receptor subfamily 4 group A member 2)
- PCK1 (phosphoenolpyruvate carboxykinase 1)
- PDE2A (phosphodiesterase 2A)
- PERP (p53 apoptosis effector related to PMP22)
- PGGHG (protein-glucosylgalactosylhydroxylysine glucosidase)
- PID1 (phosphotyrosine interaction domain containing 1)
- PRKAR2B (protein kinase cAMP-dependent type II regulatory subunit beta)
- PRKCQ (protein kinase C theta)
- RARRES2 (retinoic acid receptor responder 2)
- RBP4 (retinol binding protein 4)
- RNF130 (ring finger protein 130)
- SCD5 (stearoyl-CoA desaturase 5)
- SELENOP (selenoprotein P)
- SEPTIN6 (septin 6)
- SERPINF1 (serpin family F member 1)
- SERPING1 (serpin family G member 1)
- SLC35F2 (solute carrier family 35 member F2)
- SLC3A1 (solute carrier family 3 member 1)
- SLC6A8 (solute carrier family 6 member 8)
- SOD2 (superoxide dismutase 2)
- SPON1 (spondin 1)
- SYNGR2 (synaptogyrin 2)
- TFF3 (trefoil factor 3)
- TFPI (tissue factor pathway inhibitor)
- TFPI2 (tissue factor pathway inhibitor 2)
- TIMP3 (TIMP metallopeptidase inhibitor 3)
- TMEM231 (transmembrane protein 231)
- TPD52 (tumor protein D52)
- TPP1 (tripeptidyl peptidase 1)
- TSPAN12 (tetraspanin 12)
- TSPAN13 (tetraspanin 13)
- TSPAN7 (tetraspanin 7)
- TUSC3 (tumor suppressor candidate 3)
- TYROBP (transmembrane immune signaling adaptor TYROBP)
- VAV3 (vav guanine nucleotide exchange factor 3)
- VNN1 (vanin 1)
- XIST (X inactive specific transcript)
- ZNF331 (zinc finger protein 331)

Down-regulated or lower (81):
- RASA1 (RAS p21 protein activator 1)
- TCN1 (transcobalamin 1)
- ADO (2-aminoethanethiol dioxygenase)
- APEX1 (apurinic/apyrimidinic endodeoxyribonuclease 1)
- SMAD3 (SMAD family member 3)
- PTTG1 (PTTG1 regulator of sister chromatid separation, securin)
- RPS4Y1 (ribosomal protein S4 Y-linked 1)
- KRT6B (keratin 6B)
- WNT5A (Wnt family member 5A)
- ALDH3A1 (aldehyde dehydrogenase 3 family member A1)
- FOSL1 (FOS like 1, AP-1 transcription factor subunit)
- ACTA2 (actin alpha 2, smooth muscle)
- NTRK2 (neurotrophic receptor tyrosine kinase 2)
- DNAJA3 (DnaJ heat shock protein family (Hsp40) member A3)
- ADGRG2 (adhesion G protein-coupled receptor G2)
- TYMS (thymidylate synthetase)
- PEX11A (peroxisomal biogenesis factor 11 alpha)
- SRSF1 (serine and arginine rich splicing factor 1)
- CSE1L (chromosome segregation 1 like)
- SEC14L1 (SEC14 like lipid binding 1)
- SNAP25 (synaptosome associated protein 25)
- DNAJB1 (DnaJ heat shock protein family (Hsp40) member B1)
- UBE2C (ubiquitin conjugating enzyme E2 C)
- KEAP1 (kelch like ECH associated protein 1)
- LASP1 (LIM and SH3 protein 1)
- IGHD (immunoglobulin heavy constant delta)
- GLOD4 (glyoxalase domain containing 4)
- CCNB2 (cyclin B2)
- MB (myoglobin)
- SYNCRIP (synaptotagmin binding cytoplasmic RNA interacting protein)
- JCHAIN (joining chain of multimeric IgA and IgM)
- RARRES1 (retinoic acid receptor responder 1)
- ALCAM (activated leukocyte cell adhesion molecule)
- HMOX1 (heme oxygenase 1)
- ZIC1 (Zic family zinc finger 1)
- FABP7 (fatty acid binding protein 7)
- MGP (matrix Gla protein)
- POU2AF1 (POU class 2 homeobox associating factor 1)
- SCAND1 (SCAN domain containing 1)
- TIMM9 (translocase of inner mitochondrial membrane 9)
- SERPINB5 (serpin family B member 5)
- TSPYL5 (TSPY like 5)
- G3BP1 (G3BP stress granule assembly factor 1)
- MMP7 (matrix metallopeptidase 7)
- U2AF1 (U2 small nuclear RNA auxiliary factor 1)
- FDFT1 (farnesyl-diphosphate farnesyltransferase 1)
- XBP1 (X-box binding protein 1)
- RRM2 (ribonucleotide reductase regulatory subunit M2)
- PCNA (proliferating cell nuclear antigen)
- CYP1B1 (cytochrome P450 family 1 subfamily B member 1)
- DNAJA1 (DnaJ heat shock protein family (Hsp40) member A1)
- CD24 (CD24 molecule)
- DKK1 (dickkopf Wnt signaling pathway inhibitor 1)
- MYBL1 (MYB proto-oncogene like 1)
- PSMG1 (proteasome assembly chaperone 1)
- COL5A1 (collagen type V alpha 1 chain)
- CALML5 (calmodulin like 5)
- UBE2S (ubiquitin conjugating enzyme E2 S)
- POSTN (periostin)
- CRK (CRK proto-oncogene, adaptor protein)
- GRB10 (growth factor receptor bound protein 10)
- OXA1L (OXA1L mitochondrial inner membrane insertase)
- PLK1 (polo like kinase 1)
- KRT14 (keratin 14)
- TM4SF1 (transmembrane 4 L six family member 1)
- ACTA1 (actin alpha 1, skeletal muscle)
- HSPA8 (heat shock protein family A (Hsp70) member 8)
- PCM1 (pericentriolar material 1)
- CEP15 (centrosomal protein 15)
- KRT15 (keratin 15)
- MYBPC1 (myosin binding protein C1)
- BLMH (bleomycin hydrolase)
- CDC20 (cell division cycle 20)
- IDI1 (isopentenyl-diphosphate delta isomerase 1)
- MARCKSL1 (MARCKS like 1)
- GABRP (gamma-aminobutyric acid type A receptor subunit pi)
- DDIT4 (DNA damage inducible transcript 4)
- FZD7 (frizzled class receptor 7)
- TOP1 (DNA topoisomerase I)
- MSMB (microseminoprotein beta)
- AKR1B10 (aldo-keto reductase family 1 member B10)
